Organism: Rattus norvegicus
Source: Enrichr library DrugMatrix
Set type: genes differentially expressed in rat or human cells and tissues after a compound
Resource: https://ntp.niehs.nih.gov/drugmatrix/

Up-regulated or higher (285):
Txnip, Gabarap, HSD3B, Kcna2, Rgs5, Nipsnap1, Snx2, Scn7a, Ugp2, Psmd11, Mxd4, Ctsf, Isca2, Map2k5, C1qb, Fxyd2, Stat2, Col5a1, Ctss, Obscn, Sesn1, Ypel3, Bag3, Coq10a, Gpx3,
Vps25, Rnaset2, Serping1, Tmem82, Hrg, Tmem50a, Grpel1, Gpc1, Mat2b, Prdx1, Fth1, Zfp36l2, Rai14, Pdk4, Fbh1, Tnni3, Cggbp1, Akr1a1, Psmb3, Atp6v1c1, Adra2b, Rpl32, Apoe, Hal, S100a4,
Ccdc80, Decr1, Retsat, Sult1e1, Mfap5, Ctdsp1, Tyrobp, Trim72, Slco2b1, Anxa1, C1qa, Golga4, Pnp, Rps6, Pdk1, Maf1, Gadd45a, Cd36, Cpt1a, Prcc, Napg, Hipk1, Adam15, Anxa2, Scp2,
Rps19, Cmbl, Cd48, Gc, Ube2g2, Tcp11l2, Tmem38a, Fetub, Hadhb, Clu, Gatad2b, Clec4a3, Hspa8, Tgoln2, Lyve1, Rpl29, Psma4, Bri3, Nnt, Eif3h, Nlgn2, Map3k12, Nedd4, Postn, Nrbp2,
Rrad, Aoc3, Tln1, Slc4a1ap, Adgre5, Serpina3n, Fabp4, Pmp22, Rarres2, Mmp2, P4ha2, Stat3, Rpl12, Rapgef5, Nop53, Htra3, Mgst1, Bnip3l, Rrp7a, Apoa2, Cabs1, Rpl39, Ube2b, Csrp1, Apobec1,
Rhcg, Lcp1, Pon1, Ppp1ca, Lsp1, Lamtor2, Septin2, Kdelr1, Cyp2e1, Fbln2, Tcea3, Rock2, Hmga2, Timp2, Adora3, Tagln, Slc40a1, Rps20, Dpp7, Tmem176a, Rps3a, Apoa1, Pth2r, Npc2, Tprg1l,
Sltm, Fbxw5, Lgals3bp, Pecr, Pde4dip, Copz1, Gda, Ndufv2, Tacr1, Pcmtd2, Slc7a6, Ivd, Lamp1, Thbs4, Flna, Cp, Dcn, Cspg4, LOC120101643, Tagln2, Cdv3l1, Fcna, Chchd3, Fabp1, Khk,
Rpl35a, Zfp36l1, Lzts2, Cd53, Bsg, Itm2c, Rpl10a, Smad5, Ndufs2, Rela, Col4a1, Apoc1, Lgals3, Sgcb, Hp, Cox7b, Vwf, Aldh6a1, Adra1b, Sox18, Lyz2, Ybx1, Ptp4a3, Bhlhe41, Laptm4b,
Mcrip2, Npy, Prodh1, RT1-DMb, Slpi, Banf1, Myh9, Mgp, Vamp5, Fcgrt, Ybx3, Gsta2, Cxcl12, Esd, Wbp2, Col6a1, Fam162a, Lgals1, Acta2, Brd2, Vkorc1, Rpl10, Zfp418, Prelid1, Inhbe,
Cd63, Tpm2, Pln, Etfb, Cavin3, Wbp1l, Pts, Grn, Ca3, Nupr1, Tmem256, Penk, Tpt1, Adprhl1, Psmd4, Lrp1, Tmem212, Desi2, Herpud1, Selenop, Id3, Pnrc2, Glod5, Serpina3c, Prph,
Atp5mf, Clic2, Spp2, Slc25a4, Sdf4, Slc6a8, Tpm1, Ccl6, Ppp2ca, Higd2a, Ddx27, Mybpc3, Nit2, Sdhb, Vim, Dennd5a, Hmox1, Npm1, Alb, Col6a3, Anxa5, Glul, Stmp1, Rps11, Gpnmb,
RT1-Da, Clic5, Rps17, Kcnk3, Pabir1, Popdc2, Pnpla2, Cox17, Sert1, Ppfibp1

Down-regulated or lower (315):
Abi3bp, Abra, Acaa2, Acadl, Acadm, Acadvl, Ackr3, Acot13, Acsl1, Acta1, Actn2, Actr10, Acy1, Adamts1, Adamtsl4, Adsl, Akr1b1, Akt1, Alas1, Alkbh3, Amfr, Ankrd13c, Anp32e, Apln, Araf,
Arhgap21, Arid2, Arl2bp, Arl6ip5, Atf3, Atp1b1, Atp1b3, Atp5f1c, Atp5mc1, Atp5mc2, Atp5mc3, Atp5pb, Atp5po, Babam2, Bag2, Baiap2, Bckdhb, Bckdk, Bmal1, Bola3, Bpnt1, Btbd1, Btg2, Bzw2, C1qbp,
Casq2, Cav1, Cavin1, Cavin2, Ccdc141, Ccdc43, Ccnd2, Ccng1, Ccz1, Cdc42, Ciao2b, Ciapin1, Cisd1, Ckm, Coa5, Cops4, Cops9, Coq3, Coq7, Cox18, Cox5a, Cpt1b, Cr1l, Crat, Csde1,
Cul3, Cx3cl1, Cycs, Ddit4l, Ddx6, Depp1, Dhrs11, Dhrs7c, Dlat, Dlc1, Dnaja2, Dnajc15, Doc2g, Dot1l, Dsp, Dusp3, Dusp7, Dync1li2, Dynll1, Dyrk2, Eci3, Ehd1, Eif4e, Fads3, Fam111a,
Fars2, Fblim1, Fhl1, Fhl2, Fitm1, Fos, G3bp2, Gbe1, Gfm1, Gja1, Gnao1, Gstp1, H1f0, Hacd1, Hacd2, Hbs1l, Hdac5, Hhatl, Hk1, Hmgn3, Hnrnpm, Hopx, Hspb3, Hspb6, Hspb7,
Hspe1, Ibsp, Igfbp5, Immt, Ints13, Irf2bpl, Itgb1, Itgb1bp2, Jun, Kank1, Kgd4, Kiaa1191, Klhl41, Kmt5a, Kti12, Lage3, Larp4b, Ldb3, Ldha, Ldhal1, Lman1, Lmcd1, Lmod2, LOC685548, LOC690109,
Lrpprc, Lrrc4b, Lsm5, Ltbp4, Luc7l2, Macrod1, Mag, Marchf6, Marcks, Mcee, Mdh1, Mdh2, Mfn2, Micos10, Miga2, Mknk1, Mlip, Mmp15, Mpc1, Mrfap1, Mrpl17, Mrpl28, Mrpl42, Mrpl45, Mrps12,
Mrps16, Mrps23, Mrps30, Mrps33, Mrps35, Mrps7, Msl2, Mtmr2, Mtus1, Nap1l4, Ndrg4, Ndufa3, Ndufa5, Ndufaf8, Ndufb10, Ndufb11, Ndufb5, Ndufb8, Ndufs7, Nexn, Ngdn, Nme2, Nptxr, Nrep, Ola1,
Os9, Pacc1, Pacsin3, Palm2akap2, Pcca, Pccb, Pcolce, Pdk2, Pdlim3, Pfkm, Pgam1, Pgk1, Pgp, Phb2, Phlda1, Phldb1, Pitpnb, Pitrm1, Pklr, Pla2g5, Plec, Plpbp, Plpp3, Pnpt1, Pole4,
Ppa1, Ppif, Ppp1cb, Ppp1r3c, Ptpa, Ran, Rbbp7, Rbis, Rbm18, Rbpms2, Rcan2, RGD1561181, Rheb, Rhobtb2, Rnpep, Rpl6, Rps8, Rpsa, Rraga, Rreb1, Rtl8a, S100a16, Sae1, Samm50, Sdcbp,
Sdhd, Secisbp2l, Selenow, Serbp1, Sh3bgr, Slc12a7, Slc25a3, Slc38a2, Sln, Snrnp27, Snw1, Sod2, Sorbs1, Sorbs2, Sparc, Sparcl1, Spink8, Srsf3, St3gal6, Stt3b, Sub1, Suclg1, Sugp2, Swi5, Sypl1,
Tcf4, Tcp1, Tfrc, Thada, Timm10, Timm21, Timm23, Tle5, Tmcc2, Tmem126a, Tmem14c, Tmem50b, Tmem65, Tpd52l1, Trap1, Trappc13, Tsc22d4, Tsen15, Tsen34, Tspan12, Tspan3, Tubb4b, Uba2, Ube2j2, Uqcc2,
Uqcrc2, Uqcrh, Urod, Usp14, Usp28, Vdac2, Vdac3, Vegfa, Wdr1, Wdr13, Wsb2, Xirp1, Ywhah, Zfp330, Zfp36

Set: Lacidipine-14 mg/kg in Corn Oil-Rat-Heart-3d
